flavoxate-6326
Homo sapiens, Harmonizome dataset CMAP Signatures of Differentially Expressed Genes for Small Molecules

Set type: small molecule perturbation
Association: gene-small molecule associations by differential expression of gene following small molecule perturbation
Measurement: gene expression by microarray

Increased expression (98):
- ADGRF5 (adhesion G protein-coupled receptor F5)
- AKAP7 (A-kinase anchoring protein 7)
- ANAPC5 (anaphase promoting complex subunit 5)
- ANKLE2 (ankyrin repeat and LEM domain containing 2)
- ANXA10 (annexin A10)
- APAF1 (apoptotic peptidase activating factor 1)
- APC (APC regulator of Wnt signaling pathway)
- ARHGAP1 (Rho GTPase activating protein 1)
- ASPHD1 (aspartate beta-hydroxylase domain containing 1)
- ATP2C2 (ATPase secretory pathway Ca2+ transporting 2)
- BATF (basic leucine zipper ATF-like transcription factor)
- BCAP29 (B cell receptor associated protein 29)
- BMP3 (bone morphogenetic protein 3)
- BNIP1 (BCL2 interacting protein 1)
- CAV2 (caveolin 2)
- CEACAM7 (CEA cell adhesion molecule 7)
- CHRNB2 (cholinergic receptor nicotinic beta 2 subunit)
- CIB2 (calcium and integrin binding family member 2)
- CNR2 (cannabinoid receptor 2)
- COL1A1 (collagen type I alpha 1 chain)
- CTNND2 (catenin delta 2)
- CYB5R2 (cytochrome b5 reductase 2)
- CYLD (CYLD lysine 63 deubiquitinase)
- DEF6 (DEF6 guanine nucleotide exchange factor)
- EFNA3 (ephrin A3)
- ELF3 (E74 like ETS transcription factor 3)
- EMP1 (epithelial membrane protein 1)
- ENTPD3 (ectonucleoside triphosphate diphosphohydrolase 3)
- EPHX2 (epoxide hydrolase 2)
- ESRRG (estrogen related receptor gamma)
- ETV5 (ETS variant transcription factor 5)
- FAM13A (family with sequence similarity 13 member A)
- FBN1 (fibrillin 1)
- FBXW10B (F-box and WD repeat domain containing 10B)
- GBP1 (guanylate binding protein 1)
- GIT1 (GIT ArfGAP 1)
- GPC1 (glypican 1)
- H4C4 (H4 clustered histone 4)
- HOXC10 (homeobox C10)
- IKBKB (inhibitor of nuclear factor kappa B kinase subunit beta)
- KCNAB1 (potassium voltage-gated channel subfamily A regulatory beta subunit 1)
- KCND3 (potassium voltage-gated channel subfamily D member 3)
- KCNIP1 (potassium voltage-gated channel interacting protein 1)
- KDM4C (lysine demethylase 4C)
- LOC257152
- MAGI2 (membrane associated guanylate kinase, WW and PDZ domain containing 2)
- MAP2K7 (mitogen-activated protein kinase kinase 7)
- MB (myoglobin)
- MEAK7 (MTOR associated protein MEAK7)
- MS4A1 (membrane spanning 4-domains A1)
- MTAP (methylthioadenosine phosphorylase)
- MTMR3 (myotubularin related protein 3)
- MXD4 (MAX dimerization protein 4)
- MYO15A (myosin XVA)
- MYOF (myoferlin)
- MYOZ1 (myozenin 1)
- NAAA (N-acylethanolamine acid amidase)
- NEK11 (NIMA related kinase 11)
- NFATC3 (nuclear factor of activated T cells 3)
- NFKB2 (nuclear factor kappa B subunit 2)
- NIPAL2 (NIPA like domain containing 2)
- NOX1 (NADPH oxidase 1)
- NRXN3 (neurexin 3)
- PARD6A (par-6 family cell polarity regulator alpha)
- PCOLCE (procollagen C-endopeptidase enhancer)
- PDCD2 (programmed cell death 2)
- PLD3 (phospholipase D family member 3)
- PLEKHF1 (pleckstrin homology and FYVE domain containing 1)
- PLXNA1 (plexin A1)
- POM121L2 (POM121 transmembrane nucleoporin like 2)
- PPP1R2C (PPP1R2 family member C)
- PRB1 (proline rich protein BstNI subfamily 1)
- PRB3 (proline rich protein BstNI subfamily 3)
- PRKACG (protein kinase cAMP-activated catalytic subunit gamma)
- RAD52 (RAD52 DNA repair protein)
- RAD54L2 (RAD54 like 2)
- RGS14 (regulator of G protein signaling 14)
- SAFB (scaffold attachment factor B)
- SCARB1 (scavenger receptor class B member 1)
- SLC6A9 (solute carrier family 6 member 9)
- SMO (smoothened, frizzled class receptor)
- SPRYD7 (SPRY domain containing 7)
- SSX3 (SSX family member 3)
- SYNJ2 (synaptojanin 2)
- TAF4B (TATA-box binding protein associated factor 4b)
- TAPBP (TAP binding protein)
- TBC1D1 (TBC1 domain family member 1)
- TBL1Y (transducin beta like 1 Y-linked)
- TFAP4 (transcription factor AP-4)
- TFCP2L1 (transcription factor CP2 like 1)
- TGFB2 (transforming growth factor beta 2)
- THBD (thrombomodulin)
- TUBA3C (tubulin alpha 3c)
- VGF (VGF nerve growth factor inducible)
- WHRN (whirlin)
- ZCCHC14 (zinc finger CCHC-type containing 14)
- ZNF174 (zinc finger protein 174)
- ZNF500 (zinc finger protein 500)

Decreased expression (98):
- POMT2 (protein O-mannosyltransferase 2)
- BCKDHA (branched chain keto acid dehydrogenase E1 subunit alpha)
- BAK1 (BCL2 antagonist/killer 1)
- B4GALT2 (beta-1,4-galactosyltransferase 2)
- LYPD1 (LY6/PLAUR domain containing 1)
- PKN1 (protein kinase N1)
- GNG4 (G protein subunit gamma 4)
- VPS33A (VPS33A core subunit of CORVET and HOPS complexes)
- CAPN5 (calpain 5)
- NUDT13 (nudix hydrolase 13)
- EVPL (envoplakin)
- NDUFAF7 (NADH:ubiquinone oxidoreductase complex assembly factor 7)
- TPRA1 (transmembrane protein adipocyte associated 1)
- SUZ12P1 (SUZ12 pseudogene 1)
- LYPLA2P1 (LYPLA2 pseudogene 1)
- BDNF (brain derived neurotrophic factor)
- JHY (junctional cadherin complex regulator)
- FBXL6 (F-box and leucine rich repeat protein 6)
- ZRSR2 (zinc finger CCCH-type, RNA binding motif and serine/arginine rich 2)
- GCHFR (GTP cyclohydrolase I feedback regulator)
- LMNB1 (lamin B1)
- CHST12 (carbohydrate sulfotransferase 12)
- NEDD4 (NEDD4 E3 ubiquitin protein ligase)
- MOSPD3 (motile sperm domain containing 3)
- SSR3 (signal sequence receptor subunit 3)
- ZNF204P (zinc finger protein 204, pseudogene)
- ELAVL2 (ELAV like RNA binding protein 2)
- TMEM132A (transmembrane protein 132A)
- DEAF1 (DEAF1 transcription factor)
- IL17RA (interleukin 17 receptor A)
- VASH2 (vasohibin 2)
- RETREG3 (reticulophagy regulator family member 3)
- CBR4 (carbonyl reductase 4)
- SLC39A1 (solute carrier family 39 member 1)
- JUNB (JunB proto-oncogene, AP-1 transcription factor subunit)
- NXPE3 (neurexophilin and PC-esterase domain family member 3)
- TNKS2 (tankyrase 2)
- IFT54 (intraflagellar transport 54)
- KATNIP (katanin interacting protein)
- TGIF1 (TGFB induced factor homeobox 1)
- GNL1 (G protein nucleolar 1)
- IFITM1 (interferon induced transmembrane protein 1)
- EMSY (EMSY transcriptional repressor, BRCA2 interacting)
- NOL12 (nucleolar protein 12)
- MICALL2 (MICAL like 2)
- HIRA (histone cell cycle regulator)
- TLE5 (TLE family member 5, transcriptional modulator)
- GPRASP3 (G protein-coupled receptor associated sorting protein family member 3)
- PLAC1 (placenta associated 1)
- ZC3H12A (zinc finger CCCH-type containing 12A)
- MAPK12 (mitogen-activated protein kinase 12)
- CNN2 (calponin 2)
- CRADD (CARD and death domain containing adaptor protein)
- ACTMAP (actin maturation protease)
- MAP3K20 (mitogen-activated protein kinase kinase kinase 20)
- NFIX (nuclear factor I X)
- HERC5 (HECT and RLD domain containing E3 ubiquitin protein ligase 5)
- PTGFR (prostaglandin F receptor)
- SLC38A12 (solute carrier family 38 member 12)
- ARHGEF6 (Rac/Cdc42 guanine nucleotide exchange factor 6)
- SLC25A40 (solute carrier family 25 member 40)
- HLX (H2.0 like homeobox)
- HYAL3 (hyaluronidase 3)
- FAM222B (family with sequence similarity 222 member B)
- TMEM242 (transmembrane protein 242)
- KRI1 (KRI1 homolog)
- HPS6 (HPS6 biogenesis of lysosomal organelles complex 2 subunit 3)
- HNRNPUL2 (heterogeneous nuclear ribonucleoprotein U like 2)
- ZNF767P (zinc finger family member 767, pseudogene)
- PHKG2 (phosphorylase kinase catalytic subunit gamma 2)
- SNIP1 (Smad nuclear interacting protein 1)
- CST6 (cystatin E/M)
- WNT7A (Wnt family member 7A)
- SERPINB8 (serpin family B member 8)
- FAM131A (family with sequence similarity 131 member A)
- MRPL41 (mitochondrial ribosomal protein L41)
- LOC730101 (uncharacterized LOC730101)
- PCYT2 (phosphate cytidylyltransferase 2, ethanolamine)
- PDIA3 (protein disulfide isomerase family A member 3)
- TEAD4 (TEA domain transcription factor 4)
- ATP8B1 (ATPase phospholipid transporting 8B1)
- CNKSR1 (connector enhancer of kinase suppressor of Ras 1)
- YJU2 (YJU2 splicing factor homolog)
- SOX12 (SRY-box transcription factor 12)
- DCLRE1A (DNA cross-link repair 1A)
- EFNA1 (ephrin A1)
- SH3TC2 (SH3 domain and tetratricopeptide repeats 2)
- RABL6 (RAB, member RAS oncogene family like 6)
- TMEM209 (transmembrane protein 209)
- PACS1 (phosphofurin acidic cluster sorting protein 1)
- CCDC47 (coiled-coil domain containing 47)
- PHC1 (polyhomeotic homolog 1)
- HMOX1 (heme oxygenase 1)
- ERF (ETS2 repressor factor)
- SKIC2 (SKI2 subunit of superkiller complex)
- DCAF16 (DDB1 and CUL4 associated factor 16)
- TMEM121 (transmembrane protein 121)
- BEX1 (brain expressed X-linked 1)
